# NR1H3

Organism: Homo sapiens
Source: Harmonizome dataset CM4AI KOLF21J CRISPRi Gene Perturbation Atlas
Set type: gene perturbation
Association: gene-gene perturbation associations by differential expression of gene A following perturbation of gene B
Measurement: gene expression by RNA-seq

nuclear receptor subfamily 1, group H, member 3. The protein encoded by this gene belongs to the NR1 subfamily of the nuclear receptor superfamily. The NR1 family members are key regulators of macrophage function, controlling transcriptional programs involved in lipid homeostasis and inflammation. This protein is highly expressed in visceral organs, including liver, kidney and intestine. It forms a heterodimer with retinoid X receptor (RXR), and regulates expression of target genes containing retinoid response elements. Studies in mice lacking this gene suggest that it may play an important role in the regulation of cholesterol homeostasis. Alternatively spliced transcript variants encoding different isoforms have been found for this gene. [provided by RefSeq, Oct 2011] (NCBI Entrez Gene Database, 10062)

Increased expression (196):
SGCA, SLC15A5, GJB3, TMEM100, APLN, MYBPC3, TRPC6, CASP4, SLC4A9, DGAT2L6, PCDHB3, PGAM4, TMEM176B, CABP4, IL22RA1, LRRD1, SRMS, PLEKHG7, PLCH2, LILRB3, XCL1, KRTAP5-9, STAP1, PRR29, HMX3,
KLLN, ATP1A4, LGALS4, GNRHR, SHE, RGPD4, RPL3L, DRP2, OXTR, TPSD1, SLC23A1, C19orf67, GABRA4, GPR75, FABP9, SYCP2, SDR16C5, CSAG3, KL, OR51M1, GPR37L1, DOK2, GC, ABCC11, FOXN4,
FMO1, PNLIPRP2, FDXACB1, LINGO3, H2BC3, UBE2L5, CLEC20A, CIMAP1B, TINAG, GDF9, TAS1R1, ZNF99, RAET1G, SPDYE6, DNAI2, IL12RB1, OAS3, KLHL31, GAPDHS, HPR, SLC22A25, OVOL3, TLR7, TLR8, MIP,
OVOL1, ZFP3, IL1R2, SCPPPQ1, FAM161B, CFI, TIGD3, GOLGA6D, TRIM55, ODF4, ENTPD3, CDK20, KISS1, LOC124901872, GLOD5, CLRN2, VWA3B, TMEM132D, KCNK4, TCEA3, CST1, SERPINB10, THTPA, CRYBB3, KLK3,
PRPH, C11orf42, KCNA2, ADAM18, C10orf105, ZPBP, GOLGA8S, RIIAD1, MZB1, MOBP, CSF1R, TBX1, ADAP1, FGR, EPHA3, NT5DC4, NTN5, PRH2, MOG, PCDHGB7, R3HDML, CEACAM16, FCN3, CLCA2, AGBL4,
LPA, DNAJB7, TCF21, ZNF396, PADI1, IRX1, POTEA, OR5A1, HTR2A, CD86, ESAM, NFE2, TMEM45B, KCNC2, SMYD1, CLCNKA, RHBG, STAC2, MYCBPAP, POLD4, DYNLL1, LAG3, IL6ST-DT, CYP4X1, GAB3,
C19orf73, ASMT, CNNM1, PRDM14, GXYLT1, CASP10, C2, NUDT4B, NLK, SHLD2, LRP2, CDKL3, CCNG2, PPIH, EIF5A2, ENDOD1, KCNIP2, TNKS, ARID4A, TRIM33, MAT2B, IFIT2, ABHD3, CCDC92, TRDN,
BTK, COX4I1, ST14, GLYATL2, FNDC3B, CREB3L1, MTERF4, ZNF428, SNX1, NUDT21, RABGAP1, PET100, KHSRP, EZH1, ACY1, MCU, TEC, HMGCL, CNGA1, SIK2, MMP24

Decreased expression (118):
FBP1, PMP22, SOAT1, STRAP, ZNF404, ANKRD36B, SOX30, GJB5, CCDC68, ACOX2, GAGE10, SLC14A2, SLC26A7, FAM222A, DNAJC5G, PODNL1, NLRP3, TMEM213, C16orf86, APOL6, RHOV, ITGB1BP2, WDR5B, HLA-DPA1, BATF2,
TNFSF13, TDRD10, CD52, SMPD3, HLA-DMB, MINAR1, MXRA5, C17orf78, RBM24, OTOP2, LHX8, LOC124906010, CMKLR1, SOX7, PCDHB16, THPO, DLEC1, TMEM179, PNPLA1, STIM2, DOC2A, ZBTB22, NPHS1, LIPT1, RAB40C,
H3-3A, CCBE1, OXCT2, NPIPA5, MRM1, TMEM178B, WDR72, ITGB4, SUSD4, KCNIP4, SEMA4G, RHOBTB2, ZFAND4, IDI1, TNFAIP2, ALDH5A1, MEST, AFTPH, PCYT1B, VMA22, AK2, ALKAL2, DHX15, DPY19L2, SCTR,
PFKL, RFT1, COL14A1, WWC2, WBP1L, DLL3, NUP43, PACSIN3, SRCIN1, CLDN1, C16orf54, MAOB, SOX9, BAZ2B, NPIPB6, OTOGL, LEKR1, RAMP3, DRC3, BEST1, MCF2, ZNF385B, EHD2, CASS4, SRP9,
VPS9D1, DHX29, PLPP2, EZR, B4GALT4, JAG2, ALS2CL, L3MBTL3, FLAD1, ELMOD3, IFT25, DLGAP1, CEP112, CLEC2D, POLL, HUWE1, GOLGB1, IPO4
